# CPC006 HEC108 6H-importazole-60.0

Organism: Homo sapiens
Source: Enrichr library LINCS L1000 Chem Pert
Set type: genes differentially expressed after treatment with a drug or compound
Resource: https://clue.io/

Up-regulated or higher (36):
- ADCY2 (adenylate cyclase 2)
- ALG8 (ALG8 alpha-1,3-glucosyltransferase)
- ARL6IP4 (ARF like GTPase 6 interacting protein 4)
- BNIP3L (BCL2 interacting protein 3 like)
- BTN3A2 (butyrophilin subfamily 3 member A2)
- CARMIL1 (capping protein regulator and myosin 1 linker 1)
- CCKBR (cholecystokinin B receptor)
- CCT8 (chaperonin containing TCP1 subunit 8)
- CDC14A (cell division cycle 14A)
- CDK10 (cyclin dependent kinase 10)
- DBH (dopamine beta-hydroxylase)
- ECEL1 (endothelin converting enzyme like 1)
- FAM234B (family with sequence similarity 234 member B)
- FERRY3 (FERRY endosomal RAB5 effector complex subunit 3)
- H2BC21 (H2B clustered histone 21)
- HACL2 (2-hydroxyacyl-CoA lyase 2)
- HMGA2 (high mobility group AT-hook 2)
- HSD17B11 (hydroxysteroid 17-beta dehydrogenase 11)
- HUNK (hormonally up-regulated Neu-associated kinase)
- HUS1 (HUS1 checkpoint clamp component)
- ICOS (inducible T cell costimulator)
- ITGB5 (integrin subunit beta 5)
- LAMB4 (laminin subunit beta 4)
- MIS18A (MIS18 kinetochore protein A)
- MNAT1 (MNAT1 component of CDK activating kinase)
- MVB12B (multivesicular body subunit 12B)
- NOTCH1 (notch receptor 1)
- NUP133 (nucleoporin 133)
- PCLAF (PCNA clamp associated factor)
- PLXDC1 (plexin domain containing 1)
- TMEM109 (transmembrane protein 109)
- TNFRSF11B (TNF receptor superfamily member 11b)
- TUBB6 (tubulin beta 6 class V)
- UBE2C (ubiquitin conjugating enzyme E2 C)
- UBQLN2 (ubiquilin 2)
- UBR7 (ubiquitin protein ligase E3 component n-recognin 7)

Down-regulated or lower (36):
CLOCK, EPHB1, POU2F1, ZSCAN18, AGPAT4, CDC42BPA, RANBP9, MTCL1, ARL3, ANXA2P2, CD8B, ABCB9, HOOK1, CCDC15, ZSWIM1, CUL9, ATP6V0C, ZNF83, DHRS2, CDC25B, NGRN, HOXB8, ADSL, KIAA0319L, FUBP1,
CPVL, BFSP1, ZNF862, IDS, ZSCAN5A, ZSCAN2, AGPAT3, GTPBP4, TSNAXIP1, DAXX, IL13RA1
